# Filgotinib

Organism: Homo sapiens
Source: Enrichr library LINCS L1000 Chem Pert Consensus Sigs
Set type: genes differentially expressed after treatment with a drug or compound
Resource: https://maayanlab.cloud/sigcom-lincs/#/Download

Up-regulated or higher (241):
FEN1, KDM5D, TMEM259, DYNC1LI2, EIF5B, CYP1B1, NRGN, NKX3-1, PRPF4, HDHD3, FGF13, GAB2, ADM, PSMB3, LTF, PKM, NFATC3, TSPYL5, TPSB2, TPD52L1, KRAS, AKR1C3, PFKL, IDI1, TNC,
POLR2H, SDC2, ADGRA3, PARP2, MYO5C, MAD2L1, FOSL2, ACE2, UNC13B, MED17, ENO2, RPL26L1, ASPA, FOXC1, FHL1, UQCRFS1, AKR1C2, HAT1, AGT, ADAMTSL3, RARA, FAM171A1, FGFR3, ALCAM, ELP5,
EFNB2, TXNDC9, PFN1, PMP22, ZWINT, ACLY, HIRA, AP1S2, CHORDC1, ZMYND11, NQO1, RNF167, CD9, KPNA2, CARMIL1, LSM1, IGFBP5, TATDN2, CENPE, CST3, DTX4, MXRA7, OXA1L, GUCY1A1, AK4,
DAPK1, LRP2, KHDRBS3, NUDT9, NPY, SPRY2, NR2F2, NUSAP1, HSPD1, TSPOAP1, UBE2C, SLC3A1, SCARA3, ADCY2, HNRNPA0, SLC5A6, MRGBP, ENC1, DAZAP2, SLC19A1, HSPA14, SELENOT, CD44, GOLIM4, MS4A3,
PDP1, ZCCHC14, TNFRSF11B, DBI, SAT1, PRC1, LGR5, BMP4, AURKA, AMACR, PGAM1, NRP1, COBLL1, SGCB, CES1, PDZK1, ZNF91, BIN1, CLDN15, PNN, BSPRY, SNAPC1, SLC16A1, UPF1, TAF1D,
CERS6, COG7, PILRB, KLF9, PLXNB1, PHACTR2, AUTS2, ABCC6, PEX11A, HMGCS2, NMT2, TIMM9, MSL1, CRYM, CRIP1, LMNB1, PDK3, PCNA, GATA3, CCN3, UTRN, RPL10, REEP1, PLPP3, SOX11,
PDE4B, AKAP12, RPS4Y1, SAP30, SOX9, PCLO, SLC1A3, PBX1, RALGPS1, CALML4, PIK3R1, DHRS3, LYN, TFAM, EREG, RBP4, SPP1, CDC25A, GLUL, GRK5, ACKR3, HOXC10, UPK1B, SMAD1, ACTN1,
GATA6, TCERG1, SRSF7, PDZRN3, DVL3, RAD23B, HS3ST2, ANPEP, RNF130, FAM168B, HNRNPAB, PBK, SLC27A3, ABCB1, DAB2, DACH1, MFAP5, AKR1C1, CASK, U2AF1, RAB15, GABRE, CEP55, ZBTB43, HOXC6,
DLST, NOP16, KIF20A, TYMS, OAT, CYFIP1, USP7, OLFM1, SLC6A6, BRD2, PRDX1, TBC1D8, PRMT1, IDH2, TIMELESS, LRIG1, MEF2A, ERH, EIF4G1, TPSAB1, AFP, RAB20, GSTA1, FOXE1, SPTSSA,
PDIA3, RAB14, RAB23, ZBTB18, MARCKS, SIGLEC15, ISL1, PGC, FLNA, NASP, SIRT3, SRC, MAMLD1, IRX5, PLOD2, IARS2

Down-regulated or lower (247):
ABCA8, ACSS3, ADAM8, ADGRG2, AHSP, AIDA, AIM2, AKAP11, AKR7A2, AMIGO2, AMMECR1, ANGPT2, APOD, ARG2, ARNT2, ASNS, ASS1, ATP1A2, BPGM, BRINP1, BST2, C1QA, C1QB, C1S, C4BPA,
CAPRIN2, CASP10, CAV1, CCL5, CD40, CD55, CEACAM5, CEACAM6, CEACAM7, CEP68, CFH, CFI, CHAC1, CHI3L1, CHMP6, CHST11, CLCN3, CLDN5, CLDN7, CNIH4, CNOT4, COCH, COL17A1, COQ8A, CRCT1,
CREBL2, CRISPLD2, CSRP1, CST1, CSTA, CTH, CTSD, CTSK, CXCL12, CXCL13, CXCL14, CXCL5, CXCL9, CYB5R1, DCN, DENND1B, DEPP1, DHDDS, DHRS2, DNAJC12, ECM1, EDN3, EEF1A2, ENOPH1, ERCC1,
EXT1, F2RL1, FABP5, FAM117A, FBXO28, FERMT1, FKBP11, FST, FXYD3, GADD45B, GAP43, GAPDH, GJA1, GNLY, GOLGA8H, GPATCH8, GSPT2, GTF3A, HABP2, HBD, HIPK1, HOPX, HTATIP2, ICAM2, IFI27,
IFI6, IFITM1, IFITM2, IGF2BP3, IL32, ISG15, ITIH5, ITM2A, IVNS1ABP, JCHAIN, KLK5, KRT14, KRT7, LAP3, LAT2, LCK, LCN2, LGALS3BP, LGALS4, LMO2, LPCAT1, LPIN2, LXN, LY75, LYPD1,
LYPD3, MACF1, MAGEA1, MAGEA3, MAGEA4, MAGEA6, MDK, MFAP2, MME, MMP7, MOCOS, MT1E, MT1F, MT1G, MT1H, MT1HL1, MT1M, MT1X, MT2A, MYH10, N4BP2L2, NBR1, NKX2-2, NLGN4X, NPTX2,
NRIP1, NVL, OLFML3, OSBPL3, PALLD, PDGFRA, PKP1, PLS3, PLXNC1, PNMA8A, POLR1D, PPBP, PRDX2, PSAT1, PSIP1, PSMB9, PTPRC, PTPRZ1, QPCT, QSOX1, RAMP1, RAPGEF2, RARRES2, RELB, RNASET2,
RNF128, ROBO1, RTN2, RUNX3, S100A8, S100P, S100PBP, SCG3, SCG5, SCGB1D2, SCGB2A1, SCGB2A2, SDC1, SEL1L3, SELENBP1, SELENOW, SERPINA3, SERPINA5, SERPINB1, SERPING1, SEZ6L2, SLC1A1, SLC20A1, SLC30A1, SLC38A1,
SLC38A2, SLC39A8, SLPI, SNX10, SORL1, SPINK1, SPINK2, SPON2, SRGN, SRPX2, STAT1, STK17A, STN1, TAP1, TESC, TEX10, TFPI, TIAM1, TM4SF4, TNFRSF17, TNNT1, TP53I3, TPST2, TRIB3, TRIM22,
TSNAX, TSPAN13, TSPAN8, TST, TUBB2B, UGP2, UPP1, UROD, UROS, VPS13C, VWA5A, WASHC4, WDR13, WDR45, WDTC1, WNK1, XPO7, ZBTB20, ZEB1, ZMYM2, ZNF544, ZSCAN18
